Organism: Homo sapiens
Source: Harmonizome dataset Carcinogenome Chemical Perturbation Carcinogenicity Signatures
Set type: small molecule perturbation
Association: gene-small molecule perturbation associations by differential expression of gene following small molecule perturbation
Measurement: gene expression by L1000 assay

Increased expression (592):
CXCL2 RELB UBQLN2 KCTD5 E2F2 ZW10 SLC2A6 TP53BP2 STIMATE ADGRE5 MYH9 OXSR1 PLS1 TGFA AFF4 CCL20 TNIP1 H2BC9 IGHMBP2 PMAIP1 CDCP1 CHAC1 PLEK2 SQOR CAB39
DUSP14 RGS2 STXBP1 LAMB3 RTN4 DUSP7 ETS1 MYL9 KLF1 MCC MSRA SH2B3 IL1B SLC37A4 LRRC42 TPST2 PLAU WDR45B LOC122526780 SPAG4 PTPN1 NT5E KANSL3 H2BC12 BDKRB2
GYPB LIMS2 IL15RA CKB ITGAV TMBIM1 MIDEAS NPC1 SERPINE1 RBM6 ALAS2 TENT4A ARHGEF5 MMP1 SRP14 CTLA4 RHCE PDXDC1 PZP CSF2 STX4 H2BC4 OCRL TSPO2 YWHAH
CXCL3 EHD1 ARL14 GLIPR1 DUSP4 SMARCA1 NOCT STK10 IRF6 TICAM1 CHIC2 PIK3R3 ELOVL1 RNF19B TOR4A SMURF1 LUZP2 XK GRAMD2B TAF5L CNIH4 TXNRD1 TAL1 H2AC19 CCNP
SLC12A7 IL1A HECTD3 AIDA SYNGAP1 LNPEP HHLA1 CCL15 COL4A5 GID4 AGPS PLA2G1B TCL1A SQLE GARS1 H1-2 PVR KLF7 WASHC5 METRN PRSS3 CSRP1 SERPINI2 MARK4 GPR161
EIF3CL VIL1 GYPE AVPI1 ZYX KATNIP CEMIP2 ZNF764 PGAP6 ULBP2 WIF1 CSF3 TPSG1 HBEGF LPIN2 ULBP1 GAL3ST1 SGPP1 JCHAIN SLC66A3 YIPF3 ESYT1 H2BC5 KLF3 CELA3B
RRAS CYP2C19 XDH AHSP TRAK2 FAAP24 MAN1A1 STARD8 WDR44 PTHLH RMC1 MAFK HBZ MTSS1 MAPK9 SMIM40 RCOR1 LMBR1 TRIM58 MACO1 CTRB2 ASAP2 NCK2 HABP2 OTUB2
INPP4B NTAN1 AMMECR1 SLC2A9 MAFG RAB30 MARK3 LYN CES3 LUZP1 VCL BMP2 MEAK7 ZC4H2 IKZF3 SLC2A1 IGF2BP2 MBOAT2 H2BC3 RHD EFL1 TESK1 OLAH PICALM TAC3
NPC1L1 C1QL1 GAS2L1 ABL2 ERC1 FZD5 BMAL2 MAPKAPK5 TAAR5 RIPOR1 VEGFC GATA6 CPA2 CRCT1 MYO5A CDA PANX1 DLL3 RIMS3 GUCA1B DAAM2 SLC18A2 ART4 ZNF280A EPB42
PGCKA1 FGF5 NOMO3 CYP27B1 ENAH PMP22 LAP3 NGRN APOB AVPR1B ANPEP GJD3 AVEN LAMC2 CYP2C18 EIF5A2 H2BC14 COL4A6 ASB1 ALOXE3 DSG2 HIVEP3 MAST2 CAP1 GC
TRAF3 KLC3 LGALS4 SEMA3A MICALL1 FZD8 LRP10 UPP1 PPOX RHAG CLIC4 ZFYVE9 CTRL INHBE SLC30A1 RAB40C ADTRP RNF126 SNAP29 DNAH3 OSBP2 SPTA1 CTSV SDC4 BLK
USB1 PIEZO1 SLC4A1 MC5R GPR50 DRP2 CSNK1E TCF12 FHL2 ACVRL1 FOSL1 ZNF426 EPHA2 PTTG1IP HMGCS2 YOD1 CPTP BPI ARID3A NXPE4 GDF3 FNDC4 GPR27 FABP1 LEFTY1
CMAS OPA3 ADAMTS12 DOK7 DAPK3 GRB7 FRYL RREB1 RAB9A CAPN5 ZNF507 SYDE1 WSB2 C2CD2 TNFRSF11A GAS6 EZR SCYL2 DLX6 CWH43 EDC3 FOXF1 NSD1 QPRT FSD1
IER3 GRM2 TPD52L2 MICAL2 CDC34 WWC1 ZNF804A XKR8 DDA1 PRDM10 SERPINA1 TAGLN3 HPCAL1 TCIRG1 ROGDI PTPN21 LRRK1 FGF9 SLC5A1 APBA3 PIM2 MEST OR2H1 GNGT2 SH2D3C
QSOX1 KAT2B BIRC3 BNC1 ARSJ KLF11 LALBA SLC6A9 TMPRSS6 SERPINA4 BDKRB1 AGPAT4 MNX1 ALAS1 MICAL3 TRIM10 ATXN2 CUZD1 ZNRF4 EPB41 DBN1 DFFA BCAT1 ALX4 LCT
ELOVL6 MYO1A SPATA2L IAPP TUBAL3 SLC7A9 PHF13 HYI GALNT2 TSR3 TTC21B CPA1 TMEM53 SOCS1 LRRC31 CELA2A FGF4 TIMP2 UBE3C TES PIK3CA CEP170B ACKR5 ALS2CL KDM4A
RND3 TNFRSF12A SAMD9 STX2 TRIM49D2 LMOD1 COCH CCDC69 ITGA5 TRPM6 PNLIPRP1 TRIM25 SLC31A2 GJB3 TRIM36 VAT1 TMEM143 PTK2 E2F5 SHBG WNT7A SH3TC2 IL4R FEM1C OR5I1
HBQ1 GJB4 CAV2 CCDC87 GPR153 CDHR5 DIXDC1 LITAF MGAT4B PRODH2 PKP1 SAA4 CNTFR RTCA R3HCC1L KCNH2 PCDHGA9 C8B GIPC2 CDSN SLC37A1 DOCK5 MS4A3 PSEN1 PGPEP1
ANKS1A ABCD1 ZNF215 DUSP5 RUNDC3A EPPK1 RNF186 PGLYRP1 ZDHHC3 CD24 GCGR ZSCAN32 DCTN1 PWP2 MEFV TAF4B VCPIP1 RAB3GAP1 ABLIM3 CYP3A7-CYP3A51P PARP12 SLC28A2 TMEM40 ITIH1 SPIB
NEU3 CEACAM7 CELA2B TAGLN APCS CADM1 PLA2G2F UGT1A8 ZNF33B FSCN1 OPTN NSDHL RIPPLY3 PYGB CPT1A ADRM1 CHRNB4 CRYBG2 GP2 TUBA4B IFT54 EGR4 BEST2 MAN2B2 OSBPL3
GATAD2A H2BC17 FYN CYP21A2 OLFM4 MEX3D FBXO28 MRC1 G6PC1 DHCR24 ACSM3 LOC102724560 CYB5R3 AXL OR2S2 F3 NCLN CLPS TMEM35A SMTN APOA2 SLC2A2 WFDC1 SPANXB1 USP15
H2AC6 YTHDC2 WDR47 NCF2 IL11 NABP1 FKRP ITGB7 PPP1R14D PRH1-TAS2R14 TRPV5 NKX3-2 PLA2G2E NHERF4 CXCL1 KMT5A GJB1 SCRN1 SLC7A4 DOT1L ZFYVE26 TUBB4A SERINC5 H2BC21 PSG7
GCG RMDN3 DPYSL4 MTOR LMX1B GFRA4 SAMD4B CNOT6 OSBPL2 MKNK1 CRISP3 DCC KCNK3 CCL13 PSG3 STAT3 HOXC5 WDR4 CLXN MMP24 PRSS58 PGLYRP4 PACSIN2 C8G OR2C1
F9 SLC27A6 ZNF710 CA1 SEC62 SOX1 KCNK1 OCM2 MCM3AP LCOR ZFAND3 TUBB2A LAMC3 ADCYAP1 THPO SLC5A2 CAV1

Decreased expression (491):
UBE2C, NLRP4, TOP2A, CDK1, PCNA, HOXA5, CDC25B, MRPS2, PSRC1, DDIT4, RPIA, CDK4, KIF20A, SLC5A6, OXA1L, YME1L1, FABP5, BOLA1, DYNLT3, ENOPH1, DCK, CCNB2, KIF11, ACOT9, AURKB,
SNRPB2, TEX10, EZH2, NUSAP1, TMEM38B, RPRD2, KHDC4, NXT1, HADH, BAG3, UFM1, LACTB2, SNRPB, RYR1, DPM3, TBC1D10C, GNPDA1, B4GAT1, CDKN1B, KANSL1, SESN1, MKKS, IDH3B, PMVK, UQCR10,
KIF15, TRMT5, GTPBP8, CCNA2, HSPBAP1, MYL6B, ANKRD10, CRIPT, BASP1, MACROD1, MTERF3, TTK, PLK1, PTCD3, DLGAP5, USP19, STMN1, ALDH3A1, POLR3F, CREG1, HSPA14, PPA2, TSC22D3, DDB2, CIRBP,
NAT10, MIS12, TFAM, BCKDHA, DNM1, HMGB2, SDHB, POLE3, SPG21, BRD3, MDH1, ENTR1, CETN3, PSMG1, GINS1, PACSIN3, MAD2L1, PSMB8, BLCAP, SUV39H1, CEP55, PCLAF, SELL, RCC1L, GPSM2,
COG2, GINS2, ITGB3BP, LSM2, TFB2M, ZDHHC6, FARS2, PMPCA, CDCA4, ADI1, SUOX, CEBPA, SPPL2A, CENPA, ZWINT, NR1D2, CASC3, HOXA10-HOXA9, MYOT, ABHD10, FBXO5, ABCF3, C2CD5, SNU13, MGST2,
PTTG1, PBK, AKR7A2, PIMREG, DENND1C, HMMR, CHL1, STX10, RBM14-RBM4, PDSS1, KIF18B, TIPRL, TSKU, VRK1, HAUS4, MPV17, SEMA4D, SNX5, SRSF7, PUM2, DSN1, GGH, RMI1, HNRNPDL, ANP32E,
EAPP, FBXO3, POLR2G, SLC27A5, CKAP2, SSNA1, MRPL23, HOXA4, MTPAP, COQ2, CUEDC2, ATP6V1F, ATP5MC1, HNRNPR, ATRIP, BANF1, RXRA, TPX2, PSIP1, RACGAP1, TOMM6, CTR9, PTPRA, BCS1L, SLC1A3,
MRPS18B, UBR7, LCP2, FAM216A, RPS9, IARS1, CAMLG, MAP4K1, COPS4, SPINK2, COMMD3-BMI1, ASPM, KRT10, FAM111A, TARS2, UNG, CD320, CDC45, CDC23, GADD45B, ARFIP2, TMEM267, DEK, ADGRG2, PRKRIP1,
MEPCE, DECR1, ACOT2, XPO1, SS18L2, MTHFD1, ABITRAM, BZW2, MELK, ITGAE, POLR2B, PSMG2, TRIM68, SHQ1, AMDHD2, SDAD1, KIF4A, GMPR2, PPP6C, PRR7, PEX11B, TNNI2, SLN, ATP6V1G1, HTATIP2,
IPO7, POMZP3, PHYH, COASY, TTI1, PPP2R3C, TP53, YEATS4, G3BP1, SIVA1, TROAP, P3H4, CCNB1IP1, SMARCD3, SDHAF1, MAGED4B, ETFB, VPS72, SMAD5, PGAM2, COX15, LBHD1, SNX17, PRUNE1, MRPS16,
MED4, LYRM1, PCYOX1L, SEC23B, DDX50, MCRS1, NUP54, DACH1, CATSPER2, AK8, PNPO, ALDH3A2, PTPN13, RFK, RBL1, DBF4, PSMD5, PHF2, RBM39, TM9SF1, CNNM3, HEATR1, BORCS6, TSC22D4, PUS1,
MRPL3, APOO, ATP1B1, SPATS2, PRPF4, PCDH9, PSMB9, BIRC5, HAUS7, PCNP, C1QTNF3, CST3, MDC1, TNRC6B, TCEAL1, TIMM9, HLA-DMA, CENPS-CORT, KCNE4, TRMT112, ATP1A2, ACTA2, CCNF, COQ6, H2AX,
CSTF3, APOBEC2, DCXR, PPP1R8, GIT1, MYL11, ITGAX, ACTL6A, TENM4, ATRAID, ERAL1, CENPN, ISG20L2, LOC124904395, LSM6, CRNKL1, TRMT61B, H2AZ1, LDHD, TSPAN6, ZNF862, MCM7, YKT6, LONP2, ANP32B,
RPS27L, TRIM28, PRKAG1, NCOA4, BATF3, TOPBP1, PSME1, ST20-MTHFS, WAS, SGCG, BCL11B, ARF5, METTL25B, MSL1, SIX1, PPP1R26, TMCO1, PGM1, MYH6, ZBTB38, ZBED5, MEOX1, CCNT1, UBB, SRP54,
TSFM, NIPSNAP2, SNRPG, ZNF26, ZMYND11, PIK3C2B, LRRC20, TCF15, CNIH3, USF2, MRPS33, RAB5IF, ZBTB35, TOMM70, TWNK, LAMTOR3, POLR2H, EPHB6, NUCKS1, LIPT1, RALY, OXLD1, WDR83OS, CCT7, DHTKD1,
THADA, EMX2, BET1, SMARCD2, UGGT2, SETMAR, XPC, ASF1B, DCLRE1C, SLC9B2, NEK4, VAV3, EIF3E, PTDSS1, CCT4, PDHB, PAXIP1, NSMAF, MRPS31, COQ4, RFC2, FBL, DNAJC24, E2F8, MCM6,
KANSL2, CDK5RAP1, PUF60, HMGB1, POLDIP2, FOSB, SARS2, CGREF1, QARS1, ETV1, NUP133, HDAC7, TPGS1, KIF23, HOXA10, SDHAF3, TXNDC9, RPL17-C18orf32, RHOBTB1, PCIF1, HNRNPUL1, TNNI1, RYK, TMED1, RPL39L,
TRIAP1, TRIM66, UQCC1, RRP9, LSM4, RXYLT1, ZNF706, POLA1, TIMM8A, VPS45, ZNHIT3, GRAMD1B, MRFAP1L1, TNNC2, APIP, ZBTB25, TSEN34, DDX39B, PHGDH, ERH, HSD17B8, NDUFA8, ZNF783, PRKCD, IFRD2,
TMED10, BAHCC1, AP1S2, REPIN1, RNMT, COMMD3, NOP56, FEN1, HSPB2, ARL10, HNRNPF, NPR2, CPVL, ACOD1, EIF6, UPF3B, VAV1, DNAJC8, CGRRF1, PER3, RPA3, EXOSC8, STAT1, ZNF248, SLC25A38,
CUTC, MAFB, CFAP20, HJURP, MORC4, RBBP4, TPM3, PRMT3, F2R, RPP30, SYF2, USP39, NDUFB11, GLUL, TIMM10, VTA1

Set: CRCGN017_MCF10A.WT.HP_24H:E07
rotenone 101.98 um perturbation at 24 h in MCF10A.WT.HP (Carcinogenome)
